SARS-BatSRBD_12Hour_23935999_GSE47960
Homo sapiens, Harmonizome dataset GEO Signatures of Differentially Expressed Genes for Viral Infections

Study: GSE47960
Link: http://www.ncbi.nlm.nih.gov/geo/query/acc.cgi?acc=GSE47960
Set type: virus perturbation
Association: gene-virus associations by differential expression of gene following viral infection
Measurement: gene expression by microarray

Increased expression (300):
COX11, SNRPF, GSK3A, ARL6IP5, SMN2, C3orf38, SPINT2, SRSF6, ENDOD1, ATL3, BDKRB1, DDX5, SIRT6, LOC440434, HSF1, TWSG1, CX3CL1, WDR91, ANKRD13C-DT, CHCHD2, LIN7B, ATP5F1E, ZNF329, HOXD9, ASH1L-AS1,
CHRM3, TSLIG2, FDX1, SUOX, SCYL3, CSRNP1, FAM241B, LCMT2, PLBD1, MITD1, IGFALS, TLNRD1, MED10, PSTK, AKR1C3, MRPL48, BNIP2, SYNE4, GRSF1, PCTP, WDR41, VAPA, CYREN, TNFRSF1A, PIGU,
ZNF419, ATP1B1, RAD1, KCNK15, COA6, ALG1, ZC3H12A, TPM3P9, UBE2D3, SLC67A2, RDH14, PIM3, NDUFA6, ZNF222, DCUN1D5, TFE3, RNF169, F11R, RAB3IP, P2RY2, ARF4, CNTNAP3B, PAOX, NIF3L1, LOC100505851,
LYSMD1, ZNF799, KDM3A, HSD17B3, NFIL3, PTP4A2, ANXA7, FASTKD5, LMTK1, YIPF2, C20orf141, ZNF101, MAPK8, SNX8, CCL27, HCAR3, GTF2A2, PSMC1, RSL24D1, MEMO1, SLC22A17, RRAS2, CTAGE7P, GTPBP4, GNB1L,
MT1H, ARMCX5, RINT1, PEX19, RPL23AP82, CD55, ID1, MALSU1, HCCS, MSI2, PDCL, VIPAS39, PPP1R8, SPATA20, PFDN2, APTX, KCNQ3, DESI1, BTN3A3, CARD19, UBE2E2, DR1, JMY, TTC9, RAB5IF,
CHADL, H3C10, MDFI, HERPUD1, CGRRF1, VMP1, SRPK1, TMEM143, FUNDC2, COX5A, ARL4A, ZDHHC6, TAS1R1, NAA38, GLB1, RAB11A, EFNA5, CAPRIN1, PIP4K2A, PCGF1, CISD3, PLCB1, ZNF283, USP38, QRICH1,
KCMF1, NEURL4, MKRN2, UBE2D1, MXD3, CCNH, TAF12, PHAF1, CRYAB, CIAO2A, PER1, C19orf12, NXT1, ACOT1, HES1, PPP4R3B, LDHC, NMRK1, IST1, HSP90AB6P, TRIM41, ACAD8, MRPL35, ST7-AS1, HELQ,
ANKRD30BP2, DCAF6, MT1A, ELAVL1, CCDC25, SMAD1, BZW2, IRF2, RNF139, RPN1, NUDT14, ZNF813, NARS1, BAG4, PGK1, ERCC2, CCDC127, DCUN1D3, RNF185, ARMH3, MXI1, CYP1A2, SUMO2, LACTB, TMEM183A,
SLC25A32, LOC643201, EXOSC7, ATP10D, IDH3A, ROBO3, TMEM39A, CISD1, FBXW11, LURAP1L, CBR1, SLC67A1-AS, MRPS10, UQCR10, DDX39B, PAM16, IGBP1, CRYBB2, MED7, MAPKAPK5, PCDHB8, STOML1, PDP1, GPANK1, WTAP,
AMN1, E2F4, SAR1A, PEX26, PPP3CC, RCL1, VDAC2, GTPBP10, CHRD, ALDH1A3, VPS72, CDC123, POLB, TAF7, WWTR1-AS1, RNMT, KCTD10, ATP6AP1, ENTR1, CABLES1, FAM131B, PEX13, PCMT1, VPS9D1, FAM193B,
DVL1, GOLPH3L, STT3A, KIFBP, IER3, BCL10, CHMP2B, DNAJC4, DCTN5, NUPR2, FARSA, CMTM8, RNF150, MRPS22, SAP30BP, TRUB1, ZDHHC3, POGK, MIER2, RALA, RRM2B, SRP54, DNAJC7, RNF41, UQCRFS1,
ABT1, SSX2IP, PCDHB13, COPG2, GSTA1, GRHL2, PHF5A, LRRC14, DEAF1, FZD8, PLIN1, RAB43, SLC25A25, PTP4A1, ANP32A, WFDC2, CELA2B, ELP6, PXK, NOL3, SUPV3L1, GRPEL2, COMMD9, MIEN1, TSKU

Decreased expression (300):
DDB1, PPP2R5E, NPLOC4, AGAP10P, CPAMD8, MID1, PTPMT1, DNAJC27, LAMP1, LOC389831, BMS1, NSD3, CENPBD1P, PIAS3, PHRF1, LOC100133331, RUFY2, MED17, TMEM14B, ANK3, TBC1D14, MAP7D1, TMED10, GTF3A, ZC3H7A,
SLC5A6, TUFM, ATP8B1, RIPK4, YIPF5, TMX4, RASAL2, PRKAB2, MTMR3, LAMC1, PMS2P2, NOLC1, FOXO3, PMS2P1, COPS7B, ITPR3, B3GALNT2, SMARCD2, ZNF287, DNMT1, LOC389705, ARL16, NOAZFP, IWS1, SH3RF1,
ITPRIP, EPN2, CD81, RBM5, ARLN, ADGRG1, GAPVD1, NIN, NGLY1, LATS2, PTPRF, LYRM2, DCAF13, GABPB1-AS1, DBNDD2, EP400, CLPTM1L, SUMF2, ITGB1BP1, LOC202181, PNPT1, LOC100505915, EWSR1, NDUFB2, TWNK,
PCMTD2, UBN1, HPS5, TMEM230, ADSS2, STK35, STT3B, LINC00649, KDM2A, ZNF598, CASK, KIAA0319L, AIRIM, COQ9, NCLN, OSGEPL1, RBM14, HLTF, RASSF8, METTL21A, PLEKHG3, PDCL3, SLC16A5, B2M, PRR15L,
TRAPPC8, PHAX, DDX60L, TECPR1, PIEZO1, PAWR, ILF3, SNRNP25, SAFB, PRRT2, PLEC, RTN4, SPTLC2, MYH10, MICAL3, TAB3, PPP1R12B, REST, DDR1, SLC25A27, TTC38, TOMM6, LSG1, BACE2, ACVR2B,
UBR4, FKBP9, SLC23A2, MYZAP, MCM3AP, ARPC5, ZNF554, PMS2P4, AP3D1, ANKRD20A5P, SSR2, PHF21A, GAA, PIAS2, HRH1, DUOX1, DIP2A, CDK13, PDZD8, DCAF12, DYNC1LI2, SPATA13, PTPRA, MYO10, PHOSPHO2,
AGR2, NIPAL3, STK4, PLXND1, LOC100190986, LOC642852, C3, PLD3, MRPL38, DHX16, SLC25A4, LIG1, RALGPS1, FLCN, FMN1, ABHD3, RAB22A, MEIS2, RBM8A, SEC11A, ASB1, CDYL, NUP214, STRBP, PLEKHA6,
LOC100131564, KIAA0930, MLEC, PLXNB2, TPP1, PUS1, RASSF1, CASC3, NCOA3, DOCK6, LOC220729, NR2E3, C8orf44, CD276, PRRC2B, TMEM125, CCNI, CDK12, ZNF26, ARL17A, IGF2R, BLOC1S6, NCAPD2, EHMT1, MYO9B,
SOBP, HNRNPU, SEC61A1, PRRC2A, MYOF, PON2, SMG6, RPL32P3, DDX55, C8orf76, TRIM45, RNF213, LOC283861, EIF2AK4, DIDO1, SLC35E2A, SCAF4, TOR4A, CHD1L, ATP13A1, FKBP11, NOMO1, MED12, TRIM52, SMPD4,
TBC1D22A, NAA35, TAF1B, CTSC, HMGN1, ASXL1, RAP2C, MYBBP1A, LINC00674, HPS3, PMPCA, SUPT16H, PSMA4, DDX17, POLDIP3, SH3BP5, KIAA1671, KREMEN1, ARHGEF2, PCF11, AKAP13, TUBGCP5, CTPS1, C6orf132, GET4,
OMA1, IL18, CHD8, SEC13, CBFB, ENOSF1, TNKS, NR2C2, HSP90B1, ULK1, MKRN1, HLA-DPB1, SART1, IGSF11, TAFAZZIN, PRDX4, CAB39, RPAIN, RSU1, ERVK13-1, ABR, GGNBP2, SAMD4B, SIX1, ZXDC,
ITPRIPL2, TUG1, UBE2L6, ZMYM4, SDK1, TCOF1, SUGP2, AKAP8L, GTPBP1, MAN2C1, CLK4, OAZ2, WDFY2, LARS1, ZNF510, TADA2B, PLSCR1, TRIQK, LOC100132790, TXNDC11, ANAPC11, MAST3, TSTD2, SPRED2, LARP4B
